Organism: Homo sapiens
Source: Harmonizome dataset LINCS L1000 CMAP CRISPR Knockout Consensus Signatures
Set type: gene perturbation
Association: gene-gene associations by differential expression of gene A following perturbation of gene B
Measurement: gene expression by L1000 assay

Increased expression (250):
C7, MGP, TMT1A, AGR2, EPCAM, PBX1, CHEK1, KIF20A, ITGAE, NR2F1, ID1, SORL1, SPARC, CX3CL1, CETN2, SLC37A4, LYZ, FGFR3, PROM1, TUBA1A, FHL1, CHRDL1, CRIP1, RARRES1, SFRP1,
KLHL23, CXCL12, TSPAN13, MYO5C, F2R, CDC42, TSPAN7, GNAS, CEACAM6, CLU, BIRC5, NHERF1, NFIB, LMNB1, KAZN, HADHA, CRIP2, CP, DHFR, ACTG2, BCHE, SHCBP1, CCL19, OLFM1, ADH1B,
SLC27A2, VDAC1, TFPI, PLK1, RPS4Y1, IGFBP2, IDH2, HMGB3, GALNT6, MACROH2A1, SYNM, LGALS13, ADGRG6, OIP5, MAOB, GPM6A, RAB4A, FRZB, HEY1, NME4, TMSB15A, EFEMP1, SPC25, PDE4B, UNG,
CALD1, CCNA2, SPARCL1, LTA4H, ANP32A, MSLN, PRKD3, CHKB, AQP3, NUCKS1, ELK3, WFS1, CPE, AOC3, PTGIS, WFDC1, JPT1, GPX3, LIG1, HMMR, TFF1, HOPX, MANSC1, FBLN5, ZW10,
SLC6A14, CYTL1, SRPX, SLC3A1, OLFM4, PCNA, THYN1, KRT19, COBLL1, PLCB1, ACVR1B, SORBS1, TFDP1, NSDHL, ARID4A, DDHD2, TSPAN12, CD302, NPY1R, KIF11, GINS1, MCM6, SCRG1, DEFB1, TDP1,
FBXO5, TRIP13, CFD, PDZK1, IGFBP5, GINS2, MYH11, PITX1, CDS1, UBE2C, TMEM100, SKIC8, AUTS2, MEIS2, PDGFRA, NAAA, ERBB4, CDKN1B, ASF1B, APOA1, DLGAP5, FTO, MUC16, LAMA5, DPYSL3,
NEIL3, LMO3, AURKA, SOBP, SCNN1A, ADAM28, PRKX, SCD, RASGRP1, HS3ST1, WWTR1, SHLD2, CXCL6, MOCS2, C11orf71, CAND1, NETO2, SERPINB6, SEPTIN9, SLC24A3, NUDT21, AKR7A2, SPA17, ARL4C, TIMP3,
PLPBP, PURA, SLC2A4RG, DDX42, MSMB, PAFAH1B1, TAF9B, RAB25, SLC25A15, LIMCH1, CD3D, PBLD, EIF4E, PLN, GALNT14, KDM5D, PITPNC1, AK4, CDC7, ACTA2, ID4, FXYD6, KIF15, FOXF1, SERPINA1,
IRAK1, ARHGDIB, DCPS, CCNB2, NR2F2, POLE2, FABP7, FCGBP, FABP1, CPVL, FBP1, TM4SF1, EPAS1, SRSF1, RPGRIP1L, NOVA1, NEK2, TSEN2, NQO2, MPZL2, ACE2, SPOCK2, TRIM14, SMARCA1, ICMT,
CAMK2N1, ABCG1, LOC730101, TMEM230, B3GALNT1, SUMO3, TRMT5, RTN1, UBR7, NELL1, MECOM, DIPK1A, NBEA, PDLIM3, ADGRF5, CBR3, GPR171, SERPINA6, PRDX3, RAPGEF5, ACTL6A, APOA2, LGR4, HMGN2, PCYOX1L

Decreased expression (250):
IFI27, ATF3, XIC, CXCL8, HSPA1A, EGR1, CHAC1, PPP1R15A, CD55, GADD45A, H2AC6, SERPINB2, IRF7, KRT14, JUNB, ASNS, LY96, GPR137B, EGR3, IFIT3, IFI6, HMOX1, CDKN1A, GPNMB, MX1,
TRIP6, UCHL1, H2BC5, DDIT3, TIPARP, SFRP4, PDLIM4, MVP, RELB, MBL2, HSPA2, PMAIP1, FTH1, KLF4, SLC3A2, WARS1, IFIT1, TRIB3, FOSB, CA2, ISG15, TES, TAC1, RIGI, MICAL2,
CTSL, HTATIP2, P4HA2, H2BC12, IRF9, CYP1B1, SLC16A1, PHLDA3, CADM1, TNFAIP6, LGALS8, PHLDA2, AIM2, GAB2, UPP1, LIF, NEAT1, NFIL3, CCL4, CHST2, AP1S2, HSPB1, DMTF1, IGF2R, SLC2A1,
LRRC15, IFIT2, COL11A1, HSPA6, STC2, RAPGEF2, DYRK3, CALCA, TYMP, DUSP5, IL32, RRAGC, IFRD1, UBE2L6, ADM, INHBA, RRAGD, PARP12, IRS2, TRIM22, SLC7A11, AREG, DNAJB2, MCM2, CLEC2B,
EGR2, BBX, SPP1, ADRB2, SNAI2, ASS1, DNAJB9, GADD45B, H2BC21, CHIC2, IFI35, CTH, WDR45, TPST2, KDM5A, BTG1, NPC1, NEU1, IL1B, BIK, NARS1, RSAD2, TUT7, CEBPG, SPON2,
NFE2L1, USP47, YBX3, STAT1, MAP1LC3B, SAT1, PPFIA1, TWIST1, TLK2, ADAM10, CYB5R1, IFI44L, CTSK, SUPV3L1, GPATCH8, KDM6A, ZFP36, ZRSR2, TXNL1, IFI16, MMP12, SPAG9, NVL, TUBB2A, MAFF,
IL1RN, HSPH1, SULT1C2, ABCA2, PLA1A, TIMM9, OASL, CHI3L1, YARS1, INPP1, SERPINI1, STX4, RNH1, BNC2, ARHGEF2, TMEM176B, SLC30A1, FADS3, NEO1, PLEKHM1, NR1H2, TALDO1, LRRC8D, NR4A2, TCL1A,
ANKRD11, CHPF2, ZFAND5, PUM3, MET, TDRD7, PIK3C3, SERPINH1, DSP, GBA1LP, TAP1, FKBP11, LMNA, PSEN1, PPBP, HERC5, MID1IP1, KRT34, GARS1, PFDN2, IL24, RNF19B, MICU2, AFF1, FYN,
CCN3, PARP8, CXCL10, SLC7A5, SLC7A8, COMP, NADSYN1, PLAUR, MED13, CEMIP, TMEM87A, SARS1, USP18, KRT17, BSG, PLAAT3, DUSP14, FTL, COL16A1, PFDN4, VGLL4, TGFBI, SLC43A3, RGS3, PLOD2,
PGGHG, KLF5, HLA-B, MITF, NCDN, ARAP2, SH3GLB2, NDRG1, CLCN7, SCGB1D2, SP100, RSRC2, SECISBP2L, SENP6, PBX3, TGIF1, HLA-A, IFITM1, ATP6V1C1, CCL20, PRKCSH, GTPBP2, DDX3X, IFI44, TUBB2B

Set: GUCY2C
guanylate cyclase 2C.  (NCBI Entrez Gene Database, 2984)
Link: https://ncbi.nlm.nih.gov/gene/2984
